Set: GSK3A KD HUMAN GSE35200 SAMPLE 207
Species: Homo sapiens
Database: KEA3, kinase perturbations GEO library
Content: genes that change after a single kinase is perturbed (GEO study)

Genes (346):
AARS1, ACTB, ACTG1, ADI1, AK2, ALG5, ANP32B, ANP32E, ANXA4, ARF1, ASNS, ASPM, ASS1, ATAD2, ATF4, ATIC, ATOX1, ATP5F1B, ATP5MC3, ATP5PB, AZU1, BAG2, BCLAF1, BIK, BLM,
BMI1, BUB1B, BUB3, BZW1P2, C1QBP, CACYBP, CALM2, CAPRIN1, CASP8AP2, CBX1, CCNA2, CCNB1, CCNB2, CCNC, CCNI, CCT2, CCT4, CCT5, CCT6A, CCZ1, CDC20, CDK1, CDK4, CDKN3, CENPU,
CEP55, CERS2, CFL1, CKAP2, CKS1B, CKS2, CLNS1A, CLTA, COX7A2, COX7B, COX8A, CSE1L, CSNK2B, CTSG, CYC1, CYCS, DARS1, DAZAP1, DDX1, DDX21, DDX39A, DDX46, DEK, DENND10, DHFR,
DHX15, DKC1, DNAJC9, DNMT1, DRG1, DTL, DUT, EGR1, EIF1, EIF2B1, EIF2S2, EIF2S3, EIF3A, EIF3B, EIF4A3, EIF4EBP1, EIF4G2, EIF4H, ELAVL1, ENO1, EPRS1, ERBIN, ERH, EXOSC8, FAM111A,
FANCI, FBL, FBXO5, FDFT1, FDPS, FEN1, FLT3, GAPDH, GARS1, GGCT, GHITM, GINS1, GLO1, GLUL, GMNN, GMPS, GOLGA8EP, GPBP1L1, GPI, GPX7, GTF3A, H2AZ1, H3-3B, H3P16, H3P6,
H4C3, HAT1, HLTF, HMGB1, HMGB1P1, HMGB2, HMGN1, HMGN2, HNRNPA1, HNRNPA1P50, HNRNPA2B1, HNRNPA3, HNRNPAB, HNRNPD, HNRNPDL, HNRNPK, HNRNPM, HNRNPR, HNRNPU, HPRT1, HSD17B11, HSP90AA1, HSP90AB1, HSPA8, HSPA9,
HSPD1, HSPE1, HSPH1, IARS1, IER2, ILF2, IMPDH2, IPO5, KARS1, KIF11, KIF14, KNTC1, KPNA2, LBR, LCP1, LDHA, LDHB, LMNB1, LOC643287, LOC643576, LOC653972, LOC730107, LRPPRC, LSM3, LYPLA1,
MAD2L1, MCM2, MCM3, MCM4, MCM6, MCM7, ME2, METTL17, MIF, MLH1, MRPL3, MRPS27, MSN, MT1X, MT2A, MTHFD1, MTHFD2, MYC, NASP, NCAPG, NCAPG2, NDUFC1, NME1, NME1-NME2, NOL11,
NOL7, NONO, NOP56, NPM1, NUCB2, NUCKS1, NUCLEOLIN, NUP107, NUP153, NUP37, NUP43, NUSAP1, OAZ1, PAICS, PCLAF, PCNA, PDLIM1, PGK1, PHGDH, PLAC8, PLP2, PPA1, PPIA, PPP1CC, PPP1R14B,
PRC1, PRDX1, PRDX3, PRIM1, PRKDC, PRR13, PSAT1, PSMA2, PSMA3, PSMA4, PSMA6, PSMC3, PSMG1, PSMG2, PTBP1, PTGES3, PTMA, PTMAP8, PTTG1, RAB8A, RACGAP1, RAD21, RAD51AP1, RAN, RANBP1,
RBBP4, RBBP7, RBMX, RBX1, RFC3, RFC4, RHOA, RMI1, RNASEH2A, RPA1, RPA3, RPL10A, RPL36AL, RPL7P52, RPL9, RPS18, RPS2, RRM1, RRM2, RSL24D1, RTN3, S100A8, SEH1L, SERBP1, SHMT2,
SINHCAF, SLBP, SLC25A5, SLC38A1, SLC38A2, SLC39A14, SLC7A5, SMC1A, SMC3, SNRNP25, SNRPB, SNRPE, SNRPF, SNRPG, SOCS2, SRM, SRSF1, SRSF2, SRSF3, SRSF7, SSR1, SSRP1, SUMO2, SUMO2P3, SUZ12,
SYNCRIP, TAF9, TARS1, TCP1, TFB2M, TFDP1, TFRC, TMSB4X, TMX1, TOP2A, TOPBP1, TPX2, TRA2B, TRIM13, TRIP13, TRMT5, TSN, TUBA1B, TUBA1C, TUBB, TUBB3, TUBB4B, TUBB6, TYMS, U2AF1,
UBA2, UBB, UBE2C, UBE2N, UBE2S, UNG, UQCRH, USP1, UTP6, VDAC1, VDAC2, XBP1, XPOT, XRCC5, XRCC6, YARS1, YWHAH, YWHAZ, ZFP36, ZNF706, ZWINT
